Signature: ANTI TCR
Species: Homo sapiens
Database: PTMsigDB
Category: sites that change under a treatment, curated by PhosphoSitePlus

Proteins with sites that go up (3):
- LAT (linker for activation of T cells): Y132 up; Y171 up; Y191 up; Y226 up; PMID 11395491, 17148460, 12496416
- LCP2 (lymphocyte cytosolic protein 2): Y145 up; PMID 15623534, 17148460, 8702662
- PLCG1 (phospholipase C gamma 1): Y783 up; PMID 15623534, 17148460, 21460222
